Organism: Homo sapiens
Source: Harmonizome dataset Tahoe Therapeutics Tahoe 100M Perturbation Atlas
Set type: drug perturbation
Association: gene-drug perturbation associations by differential expression of gene following drug perturbation
Measurement: gene expression by RNA-seq

Increased expression (100):
PCBP2, CD44, GLCCI1, UBC, SIPA1L1, MAP4K4, PHLDA1, VIM, PITPNC1, ARHGAP5, NTN4, ITGA2, NRP1, ANTXR2, ABTB2, HIVEP2, ZEB2, TIMP1, CD55, MAGI2, DOCK5, ATP2B1, NAV2, NR3C1, STK38L,
KSR1, HIPK2, CAMK1D, TFPI, PMEPA1, SIK3, FNDC3B, NAP1L1, WLS, PKM, ANKRD28, EDIL3, EXT1, SLC4A7, ATF7, PALM2AKAP2, APLP2, PTPN12, OXSR1, KYNU, EEF2, ITGAV, LOX, RFFL, ENO1,
VEGFC, SEMA3A, B2M, LHFPL2, FHL2, GAREM1, MAST4, HSP90AA1, CDCP1, PARP14, PPFIBP1, LAMC1, ADD3, IL6ST, LRBA, MYO10, IGF2BP2, RBMS1, ANGPTL4, MBNL1, TGM2, PTBP3, HSP90AB1, GREB1L, MIPOL1,
LDHA, IFI44L, EPS8, SLC38A2, ARHGAP42, MEIS1, ITCH, ARID1B, SNX9, DAB2, STRN3, FBXO11, PLEKHA1, RAP1B, NHS, GRB10, PPP3CA, ATP2B4, TPST1, SH3RF1, TTC3, HMGA2, ECE1, SFPQ, PICALM

Decreased expression (100):
NAMPT, FN1, HSPA5, HSP90B1, RBM39, SDK1, PDE4D, MT2A, IER3, FTL, TMSB10, PTMA, SERPINE1, RBMS3, USP34, FAM20C, RPLP1, ELL2, FAM13A, GPC6, HIF1A, PSD3, DLG1, KMT2C, COXFA4L3,
TAS2R14, GOLGA4, NCOA7, PRELID2, RPL35A, PTGS2, ZMYND8, RABGEF1, UBR5, FTH1, RAB1A, CDH13, OSMR, MORF4L2, DDIT3, ITPR1, SLC38A1, KDM2A, CXCL8, SBF2, EGR1, KDM3A, UBE2O, H1-0, ZNF292,
BIRC6, KPNB1, DPYD, OGA, COL12A1, GNAS, ANK3, ARF4, MAP4, SLC6A6, GCC2, NFKBIZ, RPS24, CHD6, MYOF, HDLBP, RPL34, ACTG1, FUT8, RPL32, CACNA2D3, STAT1, KLF6, PIK3C2A, ZFR,
TMSB4X, P4HA2, PTPRR, RPL13A, AKAP12, ESYT2, NPC1, KDM5B, ADAMTS6, RPL36, BLZF1, ZBTB20, PHF21A, TBC1D22A, PJA2, HNRNPH1, RAD51B, MECOM, WDR45B, LRMDA, GALNT18, ATG7, RSF1, RPS19, AGAP1

Set: Lenalidomide (hemihydrate)_NCI-H1792
Lenalidomide (hemihydrate) perturbation in NCI-H1792 cell line (Tahoe Therapeutics)
